# RFC5

Organism: Homo sapiens
Source: Harmonizome dataset CM4AI KOLF21J CRISPRi Gene Perturbation Atlas
Set type: gene perturbation
Association: gene-gene perturbation associations by differential expression of gene A following perturbation of gene B
Measurement: gene expression by RNA-seq

replication factor C (activator 1) 5, 36.5kDa. The elongation of primed DNA templates by DNA polymerase delta and DNA polymerase epsilon requires the accessory proteins proliferating cell nuclear antigen (PCNA) and replication factor C (RFC). RFC, also named activator 1, is a protein complex consisting of five distinct subunits of 140, 40, 38, 37, and 36 kD. This gene encodes the 36 kD subunit. This subunit can interact with the C-terminal region of PCNA. It forms a core complex with the 38 and 40 kDa subunits. The core complex possesses DNA-dependent ATPase activity, which was found to be stimulated by PCNA in an in vitro system. Alternative splicing results in multiple transcript variants. A related pseudogene has been identified on chromosome 9. [provided by RefSeq, May 2011] (NCBI Entrez Gene Database, 5985)

Increased expression (13):
RBM25, NT5C2, GLUL, FOXN3, UBE2C, ZMAT4, CUL5, CARM1, SDHC, TTC17, EIF2AK4, TAOK1, ANOS1

Decreased expression (48):
EML4, TRIM28, EIF3E, PCDH11X, ENAH, HNRNPU, H4C3, IPO5, REXO2, GNG5, CSTF3, CSNK1A1, PGD, PAFAH1B2, SCD, ENY2, QKI, SNX9, NAP1L4, SSB, ATP5IF1, KIF5C, TPGS2, STEAP1B, DYNLL1,
TRIM71, PHRF1, WARS1, CCND2, PSMB7, KIAA0319L, GOLGB1, EFTUD2, RPL21, ANP32E, RAB13, TSLIG3B, HDGFL3, ARPC3, KPNA4, SETD5, PLCXD1, FRMD5, INO80D, RPS24, POLR2H, DOCK4, EIF4A3
